Organism: Homo sapiens
Source: Harmonizome dataset CM4AI KOLF21J CRISPRi Gene Perturbation Atlas
Set type: gene perturbation
Association: gene-gene perturbation associations by differential expression of gene A following perturbation of gene B
Measurement: gene expression by RNA-seq

Increased expression (251):
ZACN, MILR1, SSTR1, TBX18, OR2J3, MBD3L1, SLC16A8, TBR1, ASB17, RPE65, GPR22, SLC35G5, EPPIN, DCAF4L1, CHADL, FGF21, CARD18, SLC5A9, WDR87, SERPINA10, PLIN4, NANOS2, CAMP, MAGEA2, GIMAP4,
SLC39A5, UNC45B, LVRN, LHX1, TECTB, ACRBP, CCDC83, RNASE9, SCIN, TSSK1B, NPC1L1, IRX3, FAM181A, SP5, CPLX3, RFPL3, BSX, C3orf22, GNAT1, CD68, MEIKIN, SHE, TNNI2, HBM, FAM216B,
IRX1, LY6S-AS1, SAPCD1, BEND2, GPX6, CLDN16, CD300LF, CYP21A2, STX11, FMOD, HR, OR1C1, GARS1, DEPP1, PLAAT2, ADAMTSL4-AS2, LRRC8C-DT, PRRT1B, CIMAP1B, H2BK1, ZNF593OS, CALHM4, H3C3, H2BW1, VXN,
MYL10, CSAG2, MS4A3, ITK, TUBA3D, TUBA3E, PTPRC, LOC124909439, ZNF98, MEP1A, HNF4A, PIGZ, CFHR5, FAM43B, PTP4A1, TMCO2, CCDC42, CNTN6, WNT9B, GDF9, ZAR1L, OR10AG1, S100G, EXOC3L4, SLC9A3,
TLR7, UPK3A, NLRP8, PCDHGB4, CXCR4, S100Z, CYP1A1, UGT2B15, SERPINB3, HPX, GPR150, CBX8, BTNL8, S100A14, TFAP2A, LRRC43, TMEM132E, DNAH14, TEKT5, ADCY4, SERPINB12, KCNA2, MAMLD1, ENTPD8, MUC13,
HK3, ZC3H11D, BSPH1, ABCA8, CTRB1, DLX3, IP6K3, OTOP2, MOS, IGF2, TYR, ISLR, DSC3, MS4A7, ISL1, TEX19, RAB40AL, ALDH3A1, SOSTDC1, SCGB1A1, PDK4, ECM1, ARGFX, C9orf50, TECRL,
FUT3, SLC28A1, RTN4RL1, TMEM207, GLTPD2, CD80, CYP2J2, PHACTR3, TRPM2, APOL3, NTSR2, CFI, ANKRD62, SCNN1D, LAMB4, GATB, LRRN4, CRTAM, ADAM29, SLC17A2, MMP10, HEPN1, PRSS55, TEX35, CCNO,
ERAL1, ZBTB42, NDUFV2, ZNF625, TTC5, ARHGAP32, TSTD2, ZNHIT6, PAK4, CHD8, RCHY1, CCNC, SLC25A10, HPS6, DDIT3, SASS6, GPR39, PDP2, DET1, SLC46A1, MTCH1, NECAB2, MRPL18, KLHL11, EFTUD2,
COPS7B, XRRA1, GPANK1, HLA-A, PTGES3, PILRB, SF3A2, INTS2, PSAP, NCOA3, NDN, TINAGL1, EGFL7, AMOT, ITGA1, ULK4, NUMBL, TMEM14B, FAM81B, ZDHHC22, MSH2, RNF115, COX5B, ZNF254, TIMM9,
ARB2A, SFXN1, SYNCRIP, NXPH3, BRINP3, LTBP2, XTBD1, FOXP4, RNF152, TMEM59, TRPC5, JAK1, LIPE, ZNF675, CSTF2, BLMH, ZNF22, VRK3, PSMD11, GNB3, GLUD1, BAMBI, C12orf42, LHCGR, ZRANB1,
CXCL12

Decreased expression (109):
- DHDH (dihydrodiol dehydrogenase)
- NBR1 (NBR1 autophagy cargo receptor)
- CYP4Z1 (cytochrome P450 family 4 subfamily Z member 1)
- PPFIBP2 (PPFIB scaffold protein 2)
- OVCH1 (ovochymase 1)
- NPIPB7 (nuclear pore complex interacting protein family member B7)
- ASIC3 (acid sensing ion channel subunit 3)
- ACE2 (angiotensin converting enzyme 2)
- PCDHB4 (protocadherin beta 4)
- LRTM3 (leucine rich repeat transmembrane protein 3)
- OVCH2 (ovochymase 2)
- ARHGEF7 (Rho guanine nucleotide exchange factor 7)
- EQTN (equatorin)
- ACADL (acyl-CoA dehydrogenase long chain)
- FER1L6 (fer-1 like family member 6)
- SRL (sarcalumenin)
- SLC22A16 (solute carrier family 22 member 16)
- OAS3 (2'-5'-oligoadenylate synthetase 3)
- MYL3 (myosin light chain 3)
- MFSD6L (major facilitator superfamily domain containing 6 like)
- MYO16 (myosin XVI)
- PHOSPHO1 (phosphoethanolamine/phosphocholine phosphatase 1)
- MICALL2 (MICAL like 2)
- KCNJ3 (potassium inwardly rectifying channel subfamily J member 3)
- COL9A2 (collagen type IX alpha 2 chain)
- DNAAF8 (dynein axonemal assembly factor 8)
- ACSBG2 (acyl-CoA synthetase bubblegum family member 2)
- SYNGR4 (synaptogyrin 4)
- SEL1L2 (SEL1L2 adaptor subunit of SYVN1 ubiquitin ligase)
- RIBC1 (RIB43A domain with coiled-coils 1)
- DLL4 (delta like canonical Notch ligand 4)
- CD53 (CD53 molecule)
- CCDC88B (coiled-coil and HOOK domain protein 88B)
- RPA4 (replication protein A4)
- TMPRSS6 (transmembrane serine protease 6)
- ANKRD65 (ankyrin repeat domain 65)
- FMO3 (flavin containing dimethylaniline monoxygenase 3)
- GABRA4 (gamma-aminobutyric acid type A receptor subunit alpha4)
- MGAT4D (MGAT4 family member D)
- CFAP65 (cilia and flagella associated protein 65)
- KLF9 (KLF transcription factor 9)
- ATXN7L2 (ataxin 7 like 2)
- ACE (angiotensin I converting enzyme)
- TAF7 (TATA-box binding protein associated factor 7)
- PER1 (period circadian regulator 1)
- H1-4 (H1.4 linker histone, cluster member)
- SFRP1 (secreted frizzled related protein 1)
- TMEM237 (transmembrane protein 237)
- ANXA9 (annexin A9)
- CREG2 (cellular repressor of E1A stimulated genes 2)
- MEF2B (myocyte enhancer factor 2B)
- ZNF860 (zinc finger protein 860)
- LRIF1 (ligand dependent nuclear receptor interacting factor 1)
- WDR26 (WD repeat domain 26)
- MRC2 (mannose receptor C-type 2)
- SFPQ (splicing factor proline and glutamine rich)
- ELOVL6 (ELOVL fatty acid elongase 6)
- ITGB1BP2 (integrin subunit beta 1 binding protein 2)
- ZFC3H1 (zinc finger C3H1-type containing)
- TPO (thyroid peroxidase)
- BDP1 (BDP1 general transcription factor IIIB subunit)
- TAOK1 (TAO kinase 1)
- NUMA1 (nuclear mitotic apparatus protein 1)
- ENAH (ENAH actin regulator)
- BCLAF3 (BCLAF1 and THRAP3 family member 3)
- CCDC88C (coiled-coil and HOOK domain protein 88C)
- IAPP (islet amyloid polypeptide)
- ORAI3 (ORAI calcium release-activated calcium modulator 3)
- RBM39 (RNA binding motif protein 39)
- PTPRU (protein tyrosine phosphatase receptor type U)
- CCDC32 (coiled-coil domain containing 32)
- SUCLG2 (succinate-CoA ligase GDP-forming subunit beta)
- OPRD1 (opioid receptor delta 1)
- SETX (senataxin)
- DCDC2 (doublecortin domain containing 2)
- ELF1 (E74 like ETS transcription factor 1)
- EIF4E3 (eukaryotic translation initiation factor 4E family member 3)
- SMIM38 (small integral membrane protein 38)
- SULT1C4 (sulfotransferase family 1C member 4)
- SMIM10 (small integral membrane protein 10)
- PLEKHB2 (pleckstrin homology domain containing B2)
- COG3 (component of oligomeric golgi complex 3)
- PCDHB14 (protocadherin beta 14)
- TERB1 (telomere repeat binding bouquet formation protein 1)
- RPS21-DT (RPS21 divergent transcript)
- LHFPL5 (LHFPL tetraspan subfamily member 5)
- SEC22C (SEC22 homolog C, vesicle trafficking protein)
- PRSS51 (serine protease 51)
- TRIL (TLR4 interactor with leucine rich repeats)
- HTRA3 (HtrA serine peptidase 3)
- FER (FER tyrosine kinase)
- LPL (lipoprotein lipase)
- CTTNBP2 (cortactin binding protein 2)
- YKT6 (YKT6 vesicular SNARE protein)
- PGM2L1 (phosphoglucomutase 2 like 1)
- TMEM120B (transmembrane protein 120B)
- RTF2 (replication termination factor 2)
- ZNF215 (zinc finger protein 215)
- DCTN6 (dynactin subunit 6)
- SMOC2 (SPARC related modular calcium binding 2)
- TPM3 (tropomyosin 3)
- VCF1 (VCP nuclear cofactor family member 1)
- TBC1D13 (TBC1 domain family member 13)
- WDR88 (WD repeat domain 88)
- ZSCAN2 (zinc finger and SCAN domain containing 2)
- LRFN2 (leucine rich repeat and fibronectin type III domain containing 2)
- ZFYVE26 (zinc finger FYVE-type containing 26)
- POLR3E (RNA polymerase III subunit E)
- PJA1 (praja ring finger ubiquitin ligase 1)

Set: FAM86C2P
NULL (Cell Maps for AI, NULL)
